FOXA1 KD HUMAN GSE25315 CREEDSID GENE 2164 UP
Homo sapiens, ChEA3 benchmark signatures

Content: genes that go up after a single transcription factor is knocked out, knocked down or overexpressed (GEO study)

Genes (282):
H2AC6, ENTREP1, GPNMB, RPRM, H2BC5, RHOBTB3, MXD4, UCP2, ARHGAP36, UPP1, CYP1B1, H4C8, CA12, KLF9, CLCF1, ACKR2, TSKU, FAM89B, GLRX, COL5A1, FTH1P3, PPP1R15A, SPAG9, DENND5B, MPZL2,
KLK5, ANKRD33, CAMK2N1, HECW2, IGFBP2, PYROXD2, NFE2L1, PCMTD1, EEIG2, GABARAPL1, PRXL2A, TCTN1, ACTA2, ATP6V1B1, KRT24, CYB5R1, NCCRP1, EPB41L4A-AS1, DHRS2, KRT15, PCSK1N, PDCD4, STRA6, PLCG2, SAT1,
SC5D, KLK6, PRICKLE2, ANXA1, TRIM2, PAQR7, PBX1, DDIT3, NAGK, CEMIP2, SCARB1, MIR21, H2AC21, TUFT1, PSAP, CTSH, KCNK12, H2BC8, ZYX, MAOB, PCP4, SEMA4C, S100A11, EPHX1, CCN5,
DNAJB9, IDH1, IQCN, H3C11, DHRS3, HEBP1, MYO6, LXN, SMAD6, SLC35E2B, CAV2, H2AC19, GADD45A, CAV1, S100A4, UGT1A6, LAMC1, TMC4, MAP3K1, UBTD1, ZFP36L1, SNHG8, H4C14, H4C5, NADK,
H3C10, H2BC21, SHISA2, PINK1, SH3YL1, PTPRK, S100A9, FXYD4, RDX, GNS, TM7SF2, TRIM16, AKR1C4, RGS16, MFSD1, UBL3, DYNLRB2, LOXL4, BRI3, RND3, TLCD5, RAB15, MGST3, GRN, STXBP5,
CTSA, THRSP, TCHHL1, BGN, LYN, PAPSS2, FAM178B, H2AC18, ADIRF, SPNS2, CRABP2, ALDH1A3, KRT13, ABCC3, TFPI, FOS, KRT23, CLIC3, HSPB8, MUC1, TP53INP1, PEPD, GBP2, SLC11A2, SNCG,
MAP1LC3B, ABCA1, CDH3, TKT, SLC31A2, BHLHE40, MYC, ATG14, ENC1, KCNK15, H3C7, RAB9A, H2AC20, BAG3, AKIRIN2, LYPD3, LONRF2, EFNA1, KRT16, ALDH3B1, JUN, ELF3, H3C4, VIPR1, CYP24A1,
KLK8, COL4A5, FOXO4, CLCN7, DDIT4, ABCC2, FAM110B, ID2, FBXO32, BASP1, CITED2, ERMP1, TGFBR2, IRS1, SULF2, TNFSF10, TNFRSF21, SPRR3, KAT2B, H1-2, CAPS, HMOX1, H2AC8, PIK3R2, IGFBP3,
MAP6D1, MALL, SGK1, H2BC12, SLC39A2, ATOSA, ID3, UGCG, SPTSSA, PSG4, CDH26, MB21D2, SUMF1, C1GALT1, CBLB, KLF13, RAB40B, ATP2B1-AS1, QPRT, AMOT, S100A7, PABPC4, MKNK2, ERRFI1, KLHL24,
WASF3, BTG1, ERP27, SKIDA1, PTGES, PLBD1, THBS3, LHFPL2, FTH1, STC1, TH, OGA, HOXA5, VTCN1, NQO1, ENPP5, KRT17, GPRC5A, CLDN1, GSTT1, OXTR, KRT16P2, LCN2, CYP1A1, PRNP,
SSPOP, TSC22D2, ESYT2, PLK2, PMS2P4, UPK3BL1, SLC44A1, AKR1C3, UGT1A7, S100A8, MYOF, NDRG1, ASS1, RXRA, ZNF185, FTL, PTGR1, DNASE1L2, SLC6A6, SUSD2, YPEL5, ANO6, GSTK1, CTSD, UPK2,
ST3GAL4, NFIL3, BTG2, YPEL2, MAN1A1, DCLK1, CAT
